BRD-A16665823_-666_MCF7_24.0_h_10.0_um
Homo sapiens, Harmonizome dataset LINCS L1000 CMAP Signatures of Differentially Expressed Genes for Small Molecules

Set type: small molecule perturbation
Association: gene-small molecule associations by differential expression of gene following small molecule perturbation
Measurement: gene expression by L1000 assay

Increased expression (16):
- 1060P11.3
- ASNS (asparagine synthetase (glutamine-hydrolyzing))
- ASS1 (argininosuccinate synthase 1)
- ATP6V1D (ATPase H+ transporting V1 subunit D)
- CLU (clusterin)
- DDIT4 (DNA damage inducible transcript 4)
- DHCR24 (24-dehydrocholesterol reductase)
- GDF15 (growth differentiation factor 15)
- HMGCS1 (3-hydroxy-3-methylglutaryl-CoA synthase 1)
- LXN (latexin)
- PDZK1IP1 (PDZK1 interacting protein 1)
- PHGDH (phosphoglycerate dehydrogenase)
- PSAT1 (phosphoserine aminotransferase 1)
- TBX3 (T-box transcription factor 3)
- TSC22D3 (TSC22 domain family member 3)
- WARS1 (tryptophanyl-tRNA synthetase 1)

Decreased expression (9):
- ADD3 (adducin 3)
- AKR1C1 (aldo-keto reductase family 1 member C1)
- CDC42 (cell division cycle 42)
- CDK6 (cyclin dependent kinase 6)
- EIF5A (eukaryotic translation initiation factor 5A)
- KIF14 (kinesin family member 14)
- SDC2 (syndecan 2)
- SLC35A3 (solute carrier family 35 member A3)
- WNT5A (Wnt family member 5A)
